# NR4A3 (DataSet_03_203)

Organism: Homo sapiens
Source: KnockTF
Method: differential expression after knockdown or knockout of a transcription factor or cofactor; direction is not given

Most changed genes, in the source's order (500):
BMF, RNF43, GPNMB, CYP2U1, HGC6.3, SLITRK6, RAB17, LPAR6, CDH9, CA11, SCGB1D1, TNFRSF6B, CES1, ARHGEF37, TCN2, PATL2, PLCD4, SPOCD1, KLRG1, ACBD4, FZD3, P2RY6, CALB2, KCNB1, PTBP2,
KCNF1, CYB5B, FAM66C, COL21A1, ZNF717, THBD, RAB6B, TMEM158, PLEKHH2, KCNJ5-AS1, PGM2L1, CGN, STX1B, CDKL2, SH2D6, CFAP161, ACTR10, KLHL24, SCG2, FGFBP3, PYGO1, KIF5A, PCDHA4, BTN3A2, MAT1A,
TFF3, LOC400548, XKRX, LOC100129034, CYP1A1, SLC4A11, NEU4, GREB1, DAND5, IFNLR1, LIMCH1, RHOBTB1, RASSF5, AXIN2, GPER1, ZG16B, ABHD1, HNRNPAB, PBXIP1, ACVR2B, CHRM1, PAQR9, SHC2, ITGA1, RXFP3,
HMGN5, MMAA, NID1, FAM47E, AMDHD1, CLEC2B, AACSP1, SCN1B, TGFBR3, ODAD1, CSAG3, LY96, ZNF302, REEP4, CD14, BIRC7, GPRASP3, FAXC, RGCC, RASD1, LIPH, TGM2, TMOD1, BTN3A1, C1R,
ISOC1, HLA-DMB, KRTAP19-5, LOC286367, KLHL41, MIGA1, GPRC5B, LOC100288428, TBC1D19, STMN3, SLC45A1, AQP11, YTHDC1, TPPP, DCAF5, TMPRSS6, DDC, ATP9A, GTPBP10, PEX11G, SNAI2, BTBD16, RSPH10B, NOXA1, SLC2A14,
TINCR, FTHL17, CCNG2, SLC35F5, CCR7, ARVCF, GPR173, SIPA1L2, DLX5, GSTA4, SPN, CNNM1, ZNF704, G0S2, CNIH3, LOC96610, GPR137C, SIRPA, JAKMIP3, IFITM1, SOWAHD, SLC27A1, PPP1R3E, PCDHGB1, HBEGF,
TRMT6, SEMA3A, HSD17B8, TTC33, DOCK11, LOC389247, CPD, EPB41L4B, PPP1R3F, CD22, RET, PRH2, ADRA1D, F2RL2, ANKRD34A, RNASEL, OASL, HDAC5, LINGO1, ENO2, PPP1R2, DNAJC18, FOXN3, CLCN4, HAUS3,
CACFD1, PEX2, KLHDC8B, PPP1R12B, RAB3D, SEMA4D, PAK6, MSMP, ARID5B, FNDC5, MDH1, C12orf76, AP1M1, SLC46A3, CCL17, ANKRD44, SAMD13, SPMAP2, HS3ST1, CCL1, THNSL2, PCDH7, ZNF362, DISP1, ICAM4,
ATP10A, RAP1GAP2, ADGRF1, C1QA, TMX4, ROM1, SLCO2B1, ZNF706, ZDHHC11, TRANK1, IL20RB, UPK1A, QPCT, PTPN1, SRPX2, EGLN3, MMP16, CHURC1, SALL2, PCDH20, HSD3B7, HID1, TRAPPC8, KCNE5, SAMD9,
SYPL2, DHRS2, GADD45G, CLCN6, TMEM98, NHSL1-AS1, NGFR, SFMBT2, ENPP4, HELZ2, CEACAM1, FAM216A, EFHC1, NEURL1B, C5, MANSC1, SBK1, SAMD9L, FAM234B, FAM110B, DMTN, CLDN3, TBX18, ADPRHL1, UAP1,
KIF25, TSTD1, CC2D2A, DNAH5, ASB4, ZNF677, GLT8D2, CALCOCO1, SGTB, GGPS1, IRF9, LRRC34, PLEKHA5, DRD1, SLC35F3, DENND2A, ABCA3, MATCAP1, ZNF204P, KCNN2, PADI1, GRIK2, ETV1, MELTF, SLC4A9,
FOS, MGST2, SVIP, GRIK3, DGKE, DPH6, PDCD1, MAP3K5, EFCAB3, OLFML2A, LOC100128292, WNT4, PLEKHB1, LOC374443, ZFYVE26, CIMIP2C, ATP6V1G2, ASAH1, VANGL1, CLYBL, TTPA, ARHGAP42, CD163L1, KAZALD1, SEL1L3,
DDX60L, EPHX2, CORO2A, CCL25, ANO1, TGFBR1, TMTC4, PRINS, ITGA11, DUSP10, MTCP1, KLK1, NRG4, CAV3, ANKRD46, NDRG1, ADGRG1, GPR37L1, SMAD6, NPHS1, UCKL1-AS1, MYL9, LYPD5, F11, NOVA1,
HS3ST6, MICU3, TMEM65, C4BPA, ABTB1, ATP2A3, ZNF608, SLC24A3, H6PD, LOC100128398, SPIN3, NUDT17, CDK2, ANKAR, ACSS2, SLC9A8, CAP2, NACAD, TCHH, PPP1R3C, SP5, UBD, DDX46, SH3PXD2B, SLC22A4,
TM7SF2, CAPS, RGS11, NUP62CL, PRB4, MS4A7, TMEM138, OTUB2, CAV1, PCNX2, HRK, ISL1, C17orf58, ZNF829, TRIP6, OR5A1, JUP, GPR20, ENTPD8, GLB1L2, SCAND3, KIAA0319, ZNF876P, PRR4, DRC11,
KLK3, CD83, CELA3B, MEG3, CCPG1, CSDC2, ST6GALNAC2, TOX, DHRS9, CTSO, CLDN1, FRAT1, PAG1, FYCO1, NICN1, ATP7A, ANKRD54, SLC43A1, MAP3K7CL, IFIT2, NRROS, GALC, TTC32, LOC100144602, ARHGAP9,
TMEM217, SORT1, ANKRA2, MAP1LC3A, CXCL1, YES1, THAP9, TMEM156, HNMT, GPCPD1, ASB9, ZNF69, SSPN, CHD3, CES4A, KLHL28, FNDC11, FILIP1L, FBXW11, CHST15, KRT32, TSPAN6, STAT6, POMT2, KIF9,
PSMG3-AS1, TXNDC15, BRICD5, PCDHAC2, ARNT2, GLRX, MYB, PCDHB9, SPATA20, ABCA13, SLC5A11, PRSS38, ZNF469, SETD3, ZNF836, HYMAI, HOXC5, GPRC5C, DHH, HMSD, CMTM1, ABCA1, LOC728392, ORAI3, FAM184A,
USP9X, PPME1, RORA, ZNF681, RAP1GAP, ALDH4A1, RNF125, TRAPPC6A, SLC9A1, SLC38A7, FGD5, GTF2IRD2, TSPEAR-AS1, SH2D3C, CIMIP2B, LOC730755, AMOT, TNIK, PUSL1, PCDHB14, ATG2B, RHOV, MYO18A, LXN, APC2,
ARSD, SHOX2, ZNF436-AS1, RERG, GPIHBP1, MAK, CRMP1, IFIT1, CPVL, SLN, ZDHHC8BP, AP3B2, RCC2, DHFR2, ALDH5A1, MCOLN3, TMEM59L, CREB5, NTF4, TAS2R19, PPP2R3A, ODAD4, SMPDL3A, AGPAT5, MAPRE3
